Gene list: GSE250534 4 V 1 CABERGOLINE MOUSE
Species: Mus musculus
Database: Enrichr library RummaGEO DrugPerturbations 2025
Study: GSE250534
Set type: genes differentially expressed after treatment with a drug or compound
Resource: https://rummageo.com/

Up-regulated or higher (782):
Eif4e3, Lin52, Impdh2, Mturn, Hacl2, Tbx20, Pls1, Icam1, Ttc39c, Sugp2, Snrnp48, Acot11, Fancd2, Tnfsf10, Rgs16, Nrp1, Notch1, Trpc1, Nemp1, Lims1, Ppic, Dnase1, Enpp6, Ppm1f, Rab36,
Clec14a, Traf2, Dgkq, Ppef2, Depdc5, Pde11a, Ensa, Mrgprg, Cep72, Gfra3, Ric8b, Sema3e, Ssu2, Tmem19, Megf10, Tmcc2, Dennd5a, Kif5c, Fry, Pola2, Atp2a3, Ddb2, Cars2, Fam171b, Stxbp1,
Acsbg1, Adgrl1, Dicer1, Ptpru, Slc25a53, Trerf1, Lrrc74b, Lypd1, Slc26a3, L1cam, Tango2, Mylip, Fez2, Zfp521, Dkk4, Uckl1, Lrrc61, Nrn1, Dpysl5, Slc16a13, Lrrc1, Pnma2, Il31ra, Vat1l, Sgk1,
Cyp11a1, Mtmr6, Mmp17, Mboat2, Dpysl3, Piwil4, Dpysl4, Arhgef2, Stx1b, Cd200, Wscd2, Ap4b1, Nt5e, Prim1, Or2h2, Clec1a, Atp9b, Slc6a1, Kcna2, Gpm6b, Cyp4x1, Stard3nl, Vhl, Eif4b, Lancl1,
Uqcc6, Tmem35a, Tmem62, Pcbp3, Insc, Tmx4, Itga7, Cygb, Pomc, Susd5, Fmn2, Ctso, Gnat1, Pdss2, Stard7, Ucn, Spata6, Spred3, Fam81a, Pwwp3a, Cpt1c, Ncapd3, Mobp, Zbtb46, Ecm2,
Rnmt, Bmp4, Atp2b4, Scrn1, Drp2, Dpysl2, Pik3r6, Pbk, Ntng2, Cdon, Nrp2, Gnao1, Elp2, Rasgrf2, Loxl3, Slco3a1, Zc3hav1l, Vps13d, Pdp2, Lacc1, Exd2, Chadl, Coq2, Amigo3, Ccn5, Gprin3,
Abcc4, Plp1, Gldn, Ldah, Tmod2, Or10g6, Rab3c, Tmtc1, Ric1, Kctd18, Prom1, Gnb3, Vps11, Antxr2, Has3, Sun1, Cplane2, Fmo2, Rfx2, Rnf123, Ramp1, Arrb1, Ccndbp1, Khnyn, Syne1,
Marveld1, Piwil2, Sphkap, Zzef1, Kcnk4, Plxnd1, Nck2, Haus1, Zdhhc14, Ankmy1, Tmem239, Pcdhga4, Cdc25b, Scart1, Alms1, Rgs3, Vwf, C8a, Nmrk1, Uspl1, Grip2, Slc12a4, Nxph1, Trpv1, Dnajc12,
Htr2a, Mctp1, Ggt5, S100b, S1pr1, Inmt, Rftn1, Vps28, KIAA1549L, Nsun4, Fryl, Rnf24, Rchy1, Selp, Samd5, Abca1, Prss12, Tsen2, Map6, Oscp1, Dtx3, Eri2, Tuba1a, Foxd2, Atp10a,
Cdh22, Stim1, Ccdc157, Rps6ka5, Taf9b, Grik5, Inpp5f, Abhd18, Asxl3, Col26a1, Neurl3, Adcy6, Rpp40, Tub, Lrpprc, Micu2, Slc22a15, Sema6d, Akt3, Gpr155, Stc2, Ghrl, Itgae, Thbs4, Khdrbs2,
Gucy1a1, Wdr73, Metrn, Slc25a14, Zfp536, Siral2, Cul9, Nicn1, Il6st, Slc6a17, Ndrg4, Nup205, Pofut1, Plxdc1, Ctnna3, Sulf1, Mdga2, Azin2, Unkl, Scpep1, Svop, Eva1a, Ddn, Neu3, Plxna3,
Adcy5, Gnl3l, Hmcn1, Wwp2, Cacna1h, Asb1, Agpat3, Slc25a25, Mkrn2, Inpp4a, Dcdc2b, Lrrc28, ADH1C, Adamts8, Rnf114, Hinfp, Igfbp4, Ccdc3, Armh4, Zfp354c, Zmym3, Herc1, Ctnnd2, Pear1, She,
Hmcn2, Lrrc3b, Vps39, Sri, Pde2a, Dusp15, Ogt, Rbpj, Psph, Arhgap31, Col20a1, Cyp2u1, Fa2h, Zfyve28, Abcb1b, Tbcd, Dhdh, Clcn6, Gtf2h3, Cpxm2, Plekha4, Muc16, Inhba, Lpcat1, Ccdc77,
Sgce, Dusp1, Neurl1b, Tmem156, Cxcr6, Anapc2, Phykpl, Prrg3, Pkd1, Pptc7, Nudt16, Ints6l, Ptpdc1, Stard6, Itih5, Pcolce2, Dtymk, Laptm4b, Lrrc55, Mr1, Flg, Nuak2, Nuf2, Pcyt1b, Mtmr3,
Xpnpep2, Rcn1, Myo1h, Stat5b, Ppp2r1b, Rsrc1, Kash5, Acot7, Snx22, Antxr1, Dse, Siah3, Cds2, Rnf150, Npm3, Emp2, Tbck, Ezh1, Nsun5, Kctd10, Cd34, Rasa4, Ptch1, Glb1l, Marf1,
Tppp, Timeless, Stx2, Bdkrb2, Mecp2, Adamtsl2, Wdcp, Rgs9, Slc9b2, Ldlrap1, Smim36, Cabp1, Kcnt2, St6galnac3, Dgkb, Cplane1, Atp8a1, Adamts20, Tex14, Arhgap19, Oaz2, Dhodh, Gata5, Foxj3, Lrig2,
Osgin2, Wdr17, Rasl10b, Trim35, Fuz, Mtx3, Cntnap1, Fgf15, Adamts14, Arhgef10, Nebl, Edc3, Zdhhc19, Olfml2a, Tmem204, Pfkp, Qtman, Tubgcp3, Gpr157, Slc12a8, Bmp1, Ca10, Ilf2, Nr4a2, Nrip3,
Adrb2, Fxyd6, Hsd3b7, Atp8b2, Cep20, Tbc1d31, Vasn, Rdh13, St3gal5, Pex5l, Trappc9, Npr1, Gas2l3, Tspyl5, Lyrm9, Pi15, Plag1, Trafd1, Rab23, LOC728743, Mbtps1, Zfp365, Dgke, Wdr91, Usp35,
Ubr1, Ntrk3, Nkd2, Jakmip2, Tmem265, Gfod1, Traip, Nuak1, Tulp3, Eeig2, Tbx18, Lmbr1l, Klhdc8b, Atp8a2, Pcdh12, Tti1, Stn1, Armcx2, KHDC3L, Gcnt1, Cyp27a1, Dzip1l, Cdan1, Tcp11l2, Lvrn,
Lsm3, Slc23a2, Adamts18, Dgkg, Usp28, Cdkn2c, Gjc3, Vps26c, Ank, Gprin1, Jam3, Xrcc2, Slc12a7, Plaat3, Mog, Optc, Acsf2, Caprin2, Fndc1, Slc6a13, Nrip2, Zfr2, Sesn1, Kif24, Snx24,
Ampd3, Edn3, Mbp, Fig4, Fbxo15, Stard4, Cers4, Or51e2, Ppih, Arfrp1, Rbbp7, Actr8, Il23r, Sfxn2, Synpr, Paxx, Lgi1, Prkar1a, Aqp11, P4htm, Rgs12, Zer1, Gpatch2l, Syne3, Fmo1,
Tef, Akt2, Nipsnap1, H6pd, Rad51ap1, Pygl, Pkhd1l1, Wdr90, Pi16, Tuba1b, Poglut1, Mindy4, Prcp, Abca2, Elk3, Kcnh8, Mutyh, Lhfpl4, Eps15, Ptprn2, Ermp1, Ripply3, Sack1d, Calml4, Calcrl, Lrrc36,
Nwd1, Rps6kl1, Frrs1l, Coro1c, Gypc, Luc7l, Map3k19, Glt8d2, Pde3a, Rnft2, Eno2, Focad, Slc26a6, Cpne1, Fbxo21, Hlcs, Smim43, Tmeff2, OR12D3, Igf1r, Fam3c, Cry2, Ankfy1, Adam22, Cyp26b1,
Sele, Pkn3, Adamts10, Vsir, Mxra8, Syt11, Mrps9, Myo1g, Aff2, Kcnb1, Nup155, Trpm6, Nol11, Iffo1, S1pr3, Mgst2, Siae, Trub2, Ahi1, Nemp2, Inf2, Cbx5, Ablim1, Telo2, Mpz,
Lancl3, Carmil3, Zfp445, Erfe, Gxylt2, Ccdc14, Trmt44, Crym, Ctla4, Pla2r1, Pip5k1a, Cflar, Tspan5, Slc16a10, Eml6, Ryr2, Cdh23, Dhh, Plekhb2, Gatd1, Bace2, Rps5, Tbxas1, Slc6a6, Sv2a,
Notch3, Gpr137b, SLC35E2B, Iqsec3, Dlg4, Anapc1, Ccdc63, Aagab, Nfatc4, Pfas, Nalcn, Tvp23a, Map3k7cl, Aldh16a1, Bbs2, Pgpep1l, Kdm4b, Cd274, Hdgfl3, Sntg1, Ifnar1, Gucy1a2, Gprasp2, Tube1, Taf1b,
Sertm2, Opcml, Wnt10b, Pcdh9, Zfp346, Abcc1, Dennd5b, Dhx35, Agpat4, Tmem151a, Kif1a, Parp11, Nipa1, Phactr2, Shld1, Zbtb5, OR11L1, Slc60a1, Ttc34, Tmppe, Rtkn2, Dach2, Cnot10, Dgkh, Il13ra1,
Kcnh2, Carns1, Cers5, Septin3, Myocd, Camk2g, Nynrin, Or2c1, Cdh6, Prkd3, Ca8, Gprasp3, Foxd3, Dusp2, Ap3b2, Pcmtd2, Atrip, Zc3hc1, Cxcl12, Fam178b, Tagln2, Lrch2, Hrh1, Zfp366, Mms19,
Ccdc60, Pan2, Pgghg, Hoxc4, Vps13c, Hspa12a, Mroh2a, Rps4x, Plcd1, Tbc1d4, Arnt2, Crot, Lrrc8c, Csrnp1, Wdr37, Abcc5, Peak1, Rdh5, Ptpn13, E2f2, Ltbp4, Calhm2, Zfp618, Tbc1d2b, Kbtbd4,
Mycl, Slc9d1, Cc2d2a, Vim, Mamdc4, Daglb, Jrk, Aatk, Vps33b, Apoc4, Dmtn, Sema3b, Serpini1, Prodh2, Nrxn3, Ric3, Ssh1, Myo15a, Map3k12, Bambi, Erich5, Gsap, Castor1, Ubl3, Ccn3,
Gpc6, Cped1, Prrx1, Smpd3, Ip6k1, Smyd3, Sprtn, Tppp3, Ebpl, Cdk19, Lpin2, Ppat, Hjurp, Insl3, Zhx3, Rbbp4, Prkca, P2rx1, Abca9, Aplnr, Zbtb49, Ralgapa2, Heatr5b, As3mt, Stoml1,
Ackr1, Mapk8ip2, Tmem87a, Pstk, Hic2

Down-regulated or lower (29):
C1qc, Cetn3, Dnttip2, Dpy30, Edf1, Lgals1, Lsm7, Mrps21, Naca, Ndufa13, Ndufb7, Nudt9, Or52w1, Rpl21, Rpl23, Rpl24, Rpl27a, Rpl36, Rpl36a, Rpl38, Rpl41, Rps17, Rps21, Rps27a, Rps28,
Rps8, Scand1, Sfr1, Zfp146
